# BRD-K04887706_AKT-inhibitor-1-2_HA1E_24_h_10_um

Organism: Homo sapiens
Source: Harmonizome dataset LINCS L1000 CMAP Signatures of Differentially Expressed Genes for Small Molecules
Set type: small molecule perturbation
Association: gene-small molecule associations by differential expression of gene following small molecule perturbation
Measurement: gene expression by L1000 assay

Increased expression (61):
ACAT2 TFPI TM7SF2 SLC1A4 CDKN1A CX3CR1 LDLR FADS2 NSDHL CYP51A1 SC5D DHCR24 SQLE MPDZ FDPS NOTCH1 SCD HMGCR FRY MTSS1 VCAN CSF1R MSMO1 FASN FDFT1
PCDH17 INSIG1 SERPINF1 DPYSL2 IDI1 DHCR7 ZBTB18 NBPF10 ERG28 ZFP36L2 SRD5A1 TLR4 1060P11.3 CXADR HMGB3 KCNJ2 HSD17B11 CCNI TYROBP OPN3 LSS LPAR6 MAFB AHNAK2 CD44
ELOVL6 HMGCS1 IRS2 RNASE6 EBP FCGBP STAB1 FADS1 THBS2 TMEM97 ARL4C

Decreased expression (55):
- CA2 (carbonic anhydrase 2)
- PRDX4 (peroxiredoxin 4)
- RRS1 (regulator of ribosome synthesis 1)
- IGFBP3 (insulin like growth factor binding protein 3)
- EGF (epidermal growth factor)
- GSTM3 (glutathione S-transferase mu 3)
- FLNB (filamin B)
- ATP1B3 (ATPase Na+/K+ transporting subunit beta 3)
- TFRC (transferrin receptor)
- CD200 (CD200 molecule)
- HILPDA (hypoxia inducible lipid droplet associated)
- CHI3L2 (chitinase 3 like 2)
- ITGAV (integrin subunit alpha V)
- LPL (lipoprotein lipase)
- TNFAIP3 (TNF alpha induced protein 3)
- CSRP1 (cysteine and glycine rich protein 1)
- HAPLN1 (hyaluronan and proteoglycan link protein 1)
- NFKBIA (NFKB inhibitor alpha)
- GBP1 (guanylate binding protein 1)
- LAMC1 (laminin subunit gamma 1)
- EPHA3 (EPH receptor A3)
- GSPT1 (G1 to S phase transition 1)
- ELF5 (E74 like ETS transcription factor 5)
- DNAJB1 (DnaJ heat shock protein family (Hsp40) member B1)
- TSPAN8 (tetraspanin 8)
- SELL (selectin L)
- TCIM (transcriptional and immune response regulator)
- LY75 (lymphocyte antigen 75)
- BIRC3 (baculoviral IAP repeat containing 3)
- SRPRB (SRP receptor subunit beta)
- DEPTOR (DEP domain containing MTOR interacting protein)
- FNDC3B (fibronectin type III domain containing 3B)
- CFLAR (CASP8 and FADD like apoptosis regulator)
- CD24 (CD24 molecule)
- ORM1 (orosomucoid 1)
- BNIP3 (BCL2 interacting protein 3)
- CRISP3 (cysteine rich secretory protein 3)
- ADM (adrenomedullin)
- CCL2 (C-C motif chemokine ligand 2)
- KRT7 (keratin 7)
- PLOD2 (procollagen-lysine,2-oxoglutarate 5-dioxygenase 2)
- ICAM1 (intercellular adhesion molecule 1)
- TPM4 (tropomyosin 4)
- RBP1 (retinol binding protein 1)
- SLC39A14 (solute carrier family 39 member 14)
- STC2 (stanniocalcin 2)
- FKBP14 (FKBP prolyl isomerase 14)
- RCAN1 (regulator of calcineurin 1)
- IL6ST (interleukin 6 cytokine family signal transducer)
- ZDHHC11 (zDHHC palmitoyltransferase 11)
- NEDD9 (neural precursor cell expressed, developmentally down-regulated 9)
- P4HA2 (prolyl 4-hydroxylase subunit alpha 2)
- CXCL8 (C-X-C motif chemokine ligand 8)
- CDH2 (cadherin 2)
- H2BC12 (H2B clustered histone 12)
